Organism: Homo sapiens
Source: Enrichr library LINCS L1000 Chem Pert
Set type: genes differentially expressed after treatment with a drug or compound
Resource: https://clue.io/

Up-regulated or higher (55):
- H2BC8 (H2B clustered histone 8)
- AKAP13 (A-kinase anchoring protein 13)
- CALML3 (calmodulin like 3)
- CACTIN (cactin, spliceosome C complex subunit)
- FFAR2 (free fatty acid receptor 2)
- MTMR7 (myotubularin related protein 7)
- CDC42BPA (CDC42 binding protein kinase alpha)
- GNAI2 (G protein subunit alpha i2)
- C2orf72 (chromosome 2 open reading frame 72)
- NMT1 (N-myristoyltransferase 1)
- CBLL1 (Cbl proto-oncogene like 1)
- PRCP (prolylcarboxypeptidase)
- EHMT1 (euchromatic histone lysine methyltransferase 1)
- PTK2B (protein tyrosine kinase 2 beta)
- CNDP2 (carnosine dipeptidase 2)
- FRS2 (fibroblast growth factor receptor substrate 2)
- UTP25 (UTP25 small subunit processome component)
- ZNF839 (zinc finger protein 839)
- ZPBP (zona pellucida binding protein)
- HDAC6 (histone deacetylase 6)
- IL21R (interleukin 21 receptor)
- ADCYAP1 (adenylate cyclase activating polypeptide 1)
- GPER1 (G protein-coupled estrogen receptor 1)
- ZP2 (zona pellucida glycoprotein 2)
- GNAI3 (G protein subunit alpha i3)
- PPP2R5B (protein phosphatase 2 regulatory subunit B'beta)
- KCNK5 (potassium two pore domain channel subfamily K member 5)
- ZRSR2 (zinc finger CCCH-type, RNA binding motif and serine/arginine rich 2)
- CXCL5 (C-X-C motif chemokine ligand 5)
- ARL4C (ARF like GTPase 4C)
- POLR1HASP (POLR1H antisense, pseudogene)
- HTRA2 (HtrA serine peptidase 2)
- CUL5 (cullin 5)
- CRB1 (crumbs cell polarity complex component 1)
- NRG1 (neuregulin 1)
- AMZ2 (archaelysin family metallopeptidase 2)
- ESR1 (estrogen receptor 1)
- ATP6V0E1 (ATPase H+ transporting V0 subunit e1)
- ZNHIT1 (zinc finger HIT-type containing 1)
- CCL5 (C-C motif chemokine ligand 5)
- KIAA0753 (KIAA0753)
- ENTREP3 (endosomal transmembrane epsin interactor 3)
- GABBR2 (gamma-aminobutyric acid type B receptor subunit 2)
- CFH (complement factor H)
- DPM2 (dolichyl-phosphate mannosyltransferase subunit 2, regulatory)
- C5 (complement C5)
- ALPK1 (alpha kinase 1)
- ANGPT2 (angiopoietin 2)
- COL1A1 (collagen type I alpha 1 chain)
- ATN1 (atrophin 1)
- MARCKS (myristoylated alanine rich protein kinase C substrate)
- CASC3 (CASC3 exon junction complex subunit)
- DDR2 (discoidin domain receptor tyrosine kinase 2)
- MLLT11 (MLLT11 transcription factor 7 cofactor)
- ZNF93 (zinc finger protein 93)

Down-regulated or lower (51):
- SGCB (sarcoglycan beta)
- TBC1D1 (TBC1 domain family member 1)
- IL16 (interleukin 16)
- EED (embryonic ectoderm development)
- AP1M2 (adaptor related protein complex 1 subunit mu 2)
- BCL10 (BCL10 immune signaling adaptor)
- DLEC1 (DLEC1 cilia and flagella associated protein)
- ADAMTS7 (ADAM metallopeptidase with thrombospondin type 1 motif 7)
- DYNLL1 (dynein light chain LC8-type 1)
- ANKRA2 (ankyrin repeat family A member 2)
- CASKIN2 (CASK interacting protein 2)
- BEX4 (brain expressed X-linked 4)
- DCAF11 (DDB1 and CUL4 associated factor 11)
- F8 (coagulation factor VIII)
- HMGCS1 (3-hydroxy-3-methylglutaryl-CoA synthase 1)
- CD55 (CD55 molecule (Cromer blood group))
- GNA15 (G protein subunit alpha 15)
- HLA-DMA (major histocompatibility complex, class II, DM alpha)
- UBE3C (ubiquitin protein ligase E3C)
- CLDN7 (claudin 7)
- LINC01565 (long independently transcribed non-coding RNA 1565)
- GGCX (gamma-glutamyl carboxylase)
- NALF2 (NALCN channel auxiliary factor 2)
- IMPDH1 (inosine monophosphate dehydrogenase 1)
- DTNB (dystrobrevin beta)
- AP1S2 (adaptor related protein complex 1 subunit sigma 2)
- CCL4 (C-C motif chemokine ligand 4)
- RFC5 (replication factor C subunit 5)
- EPS8L2 (EPS8 signaling adaptor L2)
- FAM110D (family with sequence similarity 110 member D)
- CD53 (CD53 molecule)
- CPOX (coproporphyrinogen oxidase)
- ADH5 (alcohol dehydrogenase 5 (class III), chi polypeptide)
- SLC19A4P (solute carrier family 19 member 4, pseudogene)
- CALCB (calcitonin related polypeptide beta)
- CCPG1 (cell cycle progression 1)
- CSNK1A1 (casein kinase 1 alpha 1)
- KDM3A (lysine demethylase 3A)
- RASA1 (RAS p21 protein activator 1)
- CORO1A (coronin 1A)
- HUNK (hormonally up-regulated Neu-associated kinase)
- HUS1 (HUS1 checkpoint clamp component)
- APOE (apolipoprotein E)
- HADH (hydroxyacyl-CoA dehydrogenase)
- CATSPERG (catsper channel auxiliary subunit gamma)
- NOP14-AS1 (NOP14 antisense RNA 1)
- CAMK2A (calcium/calmodulin dependent protein kinase II alpha)
- CREBBP (CREB binding lysine acetyltransferase)
- BCKDK (branched chain keto acid dehydrogenase kinase)
- AKR1C1 (aldo-keto reductase family 1 member C1)
- AFF1 (ALF transcription elongation factor 1)

Gene set: CPC014 HCC515 6H-s1266-10.0
